# GSE188570,GSE188571 5 V 0 DECITABINE HUMAN

Organism: Homo sapiens
Source: Enrichr library RummaGEO DrugPerturbations 2025
Set type: genes differentially expressed after treatment with a drug or compound
Resource: https://rummageo.com/

Up-regulated or higher (1271):
AARS1, AARSD1, AATF, ABCA10, ABCC4, ABCG2, ACAA2, ACHE, ACTR2, ACTR3, ACVR1C, ADAM23, ADAR, ADAT1, ADD2, ADGRG5, ADHFE1, ADI1, ADPRH, AFF3, AFG3L2, AGA, AGAP1, AGXT, AHCTF1,
AKAP8, AKIP1, AKIRIN1, AKIRIN2, AKT3, ALG5, ALPK2, AMACR, ANAPC11, ANGEL2, ANKRD17, ANKRD18A, ANKRD18B, ANKRD20A1, ANKRD45, ANKRD50, ANKRD52, ANKRD65, ANO10, ANP32E, AP1M1, AP2B1, AP3S1, AP5Z1, APBA1,
APLP2, APRT, APTX, ARF6, ARFGEF3, ARHGAP23, ARHGAP30, ARHGAP31, ARHGAP32, ARHGAP5, ARHGEF12, ARHGEF39, ARL17B, ARL3, ARL4D, ARL5A, ARL6IP1, ARPC4-TTLL3, ARPC5, ARPC5L, ARV1, ASB8, ASH2L, ASIC3, ASPH,
ASPHD2, ASPNAT, ASRGL1, ATF3, ATF6, ATF7IP2, ATG12, ATL3, ATP10B, ATP1B1, ATP2A2, ATP2B4, ATP5MC1, ATP5MC3, ATP5PB, ATP6V0A2, ATP6V0B, ATP6V0C, ATP6V0E1, ATP9A, ATXN1L, AUP1, B4GALNT3, BAG1, BAIAP2L1,
BATF, BATF3, BAZ1A, BCAT1, BEND4, BEX3, BFSP2, BHLHE22, BHLHE40, BIRC5, BKGD, BLVRB, BMAL1, BMP2, BOLA3, BPNT2, BRD4, BSG, BTG1, BTG3, BTN3A2, BZW1, BZW2, C18orf32, C18orf54,
C19orf25, C1orf74, C2orf69, C5orf22, C6orf58, CACYBP, CADM1, CAMSAP2, CANT1, CANX, CAPN2, CARMIL1, CARNMT1, CASC3, CAV1, CCDC102A, CCDC112, CCDC148, CCDC152, CCDC91, CCL5, CCNDBP1, CCNL2, CCR1, CCR2,
CCR7, CCT3, CCT8, CD160, CD2, CD27, CD2BP2, CD58, CD59, CD74, CD81, CDC73, CDCA7L, CDH10, CDK6, CDKN2A, CDV3, CDX2, CEBPA, CEND1, CEP120, CEP15, CEPT1, CERS6, CFLAR,
CHAF1B, CHCHD10, CHCHD7, CHDH, CHEK2, CHMP4B, CHORDC1, CHSY3, CHURC1, CIDEB, CISD2, CISD3, CLOCK, CLTC, CLU, CNDP2, CNIH4, CNOT7, CNPY2, CNTD1, COA3, COASY, COBLL1, COG1, COLEC11,
COMMD3-BMI1, COPA, COPRS, COPS6, COQ10B, COX11, COX18, COX19, COX20, COX5B, COX7B, COX7C, COXFA4, CPEB4, CPNE4, CPNE8, CPOX, CPPED1, CPQ, CPSF2, CPT2, CPVL, CRABP1, CRACDL, CREB1,
CREB3L3, CRIM1, CRISPLD1, CST3, CTBP2, CTNNA1, CTNNA2, CTNNAL1, CTNNBIP1, CTPS1, CTSC, CTSZ, CTXN3, CUEDC2, CXCL9, CXCR3, CXXC4, CYB5R1, CYBC1, CYCS, CYFIP1, CYP1B1, CYP4V2, CYRIA, D2HGDH,
DARS2, DBN1, DBNDD2, DCAF11, DCAF13, DCAF4L1, DCAF5, DCAF8, DCBLD2, DCTN4, DCTPP1, DCXR, DDA1, DDR2, DDX39A, DDX3Y, DDX49, DDX52, DDX59, DEDD, DEF8, DENND2D, DGAT2, DHRS4, DHX9,
DIS3, DLGAP3, DLX6, DMAC2L, DMRT2, DMRTA1, DNAH7, DNAH8, DNAJA2, DNAJA4, DNAJB11, DNAJC10, DNAJC15, DNAJC21, DNAJC5, DNAJC6, DNM3, DOCK5, DOK1, DOK5, DPAGT1, DPEP2, DPP4, DPYSL5, DRC9,
DSC3, DSPP, DTL, DUSP12, DUSP8, DZIP1, EBNA1BP2, EDARADD, EED, EEF1B2, EEF2KMT, EFHD2, EFNA1, EGFL8, EHD3, EHHADH, EI24, EIF1, EIF1AY, EIF2B1, EIF3B, EIF4G1, EIF5, ELAC2, ELAPOR2,
ELAVL3, ELF4, ELK4, ELOB, ELOVL4, EMC1, EMC9, EMG1, ENAM, ENGASE, ENY2, EPRS1, ERAP1, ERC2, ERICH1, ERLIN2, ERO1B, ETF1, ETFB, ETNK1, EXO1, EXOSC3, F2R, FABP5, FAM107B,
FAM114A2, FAM135A, FAM167A, FAM171B, FAM229B, FAM3C, FAM90A1, FASTKD1, FASTKD2, FAXC, FBP1, FBXL17, FBXO28, FBXO3, FBXO32, FBXO44, FCRLB, FDX1, FDXACB1, FDXR, FERMT1, FGF9, FGFR1, FGR, FJX1,
FKBP3, FKBP4, FLAD1, FLVCR1, FOCAD, FOXB1, FOXC1, FOXE1, FOXO1, FOXQ1, FRMD4B, FRMD6, FRMD8, FSAF1, FTCDNL1, FTL, FZD8, G3BP1, G3BP2, GABRA4, GADD45A, GAGE12F, GALM, GALNT1, GAMT,
GAP43, GAREM1, GAREM2, GDF5, GDF6, GFM1, GFOD1, GFRA2, GGA2, GGCX, GGH, GGNBP2, GINS3, GJA9, GLP1R, GLRX2, GLS2, GNA11, GNA12, GNPAT, GNPNAT1, GNPTG, GOLM1, GOLT1B, GORAB,
GOSR2, GOT2, GPATCH2, GPC1, GPD2, GPHRA, GPR161, GPR37L1, GPR55, GPR88, GPRIN3, GPT2, GRB14, GRB2, GRWD1, GSR, GSTM1, GSTP1, GTF2E2, GTSF1L, GZMH, H1-1, H2BC1, H4C15, HACD4,
HAX1, HDAC2, HDGF, HDGFL3, HDIP1, HDLBP, HDX, HEATR3, HEXIM1, HEY1, HEY2, HHLA2, HIBCH, HIGD1A, HIPK2, HLA-A, HLA-DMA, HLA-DMB, HLA-DOA, HLA-DPA1, HLA-DQA1, HLA-DQB2, HLA-DRA, HLA-DRB1, HLA-DRB3,
HLA-DRB4, HLA-DRB5, HLCS, HLF, HMGN5, HMGXB4, HNRNPAB, HNRNPD, HNRNPDL, HNRNPH1, HNRNPU, HOGA1, HOXB2, HOXB3, HOXB5, HOXB7, HOXC10, HOXC4, HOXC8, HOXC9, HOXD10, HOXD11, HPSE, HRAS, HSBP1L1,
HSD17B4, HSPA9, IDH3A, IDNK, IER3IP1, IFI27L1, IFRD1, IGF2BP2, IGLL5, IKZF1, IL17RB, IL21R, IL2RA, ILDR2, ILF3, IMPA1, IMPACT, INAVA, ING3, INHBA, INPP1, IPO13, IPO5, IPO9, IQCB1,
IRAK4, IRF2BP2, IRF4, ISG20, ISG20L2, IST1, ITGA2, ITGA4, ITGAV, ITGB1, ITIH4, ITPR1, ITPRIPL1, JADE3, JAKMIP2, JAM2, JAM3, JDP2, JHY, JMJD4, JPT1, JPT2, JTB, JUN, KANSL1,
KBTBD11, KCNK15, KCTD12, KCTD15, KCTD3, KDM5D, KDSR, KHDC4, KIF14, KIF21A, KIF3B, KIF5C, KIF7, KITLG, KLF5, KLF7, KLF9, KLHL20, KLHL42, KLHL9, KLK1, KLKB1, KLRG1, KPNB1, KRR1,
KRTCAP2, KSR1, LAMC1, LARGE1, LARP1, LDLR, LEPROT, LGALS3, LGALS8, LGR4, LITAF, LMAN2, LMCD1, LMNB2, LPGAT1, LRIG3, LRP10, LRP12, LRP3, LRP8, LRRC49, LRRC75A, LRRCC1, LRRFIP2, LSM4,
LYN, LYPLAL1, LYSMD4, LYST, MACC1, MACIR, MAGEA1, MAK16, MAN1A1, MAN2A1, MAN2B2, MAP3K20, MAPK1IP1L, MAPK6, MARCHF7, MARK1, MAST4, MAT2A, MBD4, MBNL1, MCL1, MCM4, MDGA1, MDK, MDM4,
MED12L, MED6, MED7, MEF2A, MEF2C, MEIS2, METRNL, METTL13, METTL2B, METTL8, MFAP3L, MFSD2B, MFSD6, MGST3, MICALL1, MICOS10, MIEN1, MIF4GD, MITF, MIURF, MLXIPL, MPRIP, MRNIP, MRPL10, MRPL15,
MRPL24, MRPL42, MRPL55, MRPL57, MRPS18B, MRPS18C, MRPS21, MRPS27, MRPS7, MSRB1, MTAP, MTMR12, MTMR9, MTPN, MTX1, MX1, MYADM, MYCBP2, MYO10, MYO19, MYO1E, MYO3B, MYO5B, MYO6, NAA30,
NAA50, NAGA, NAV2, NAXE, NCAPD3, NCF4, NCOA1, NCR1, NDC1, NDUFA13, NDUFA2, NDUFA6, NDUFAF4, NDUFAF8, NDUFB2, NDUFB6, NDUFB9, NDUFS2, NEBL, NECTIN3, NEIL3, NENF, NETO2, NFATC1, NFATC2,
NFATC2IP, NFE2L1, NFIB, NFKB1, NFKBIA, NIBAN1, NISCH, NIT1, NKG7, NKIRAS2, NKX2-6, NKX2-8, NLE1, NLGN4Y, NME4, NME7, NMT1, NOL6, NOL9, NOP9, NPEPPS, NPLOC4, NPM1, NPPC, NPRL3,
NQO1, NR1D1, NR2F1, NR3C1, NR4A2, NRAS, NRDE2, NRIP1, NSA2, NSG1, NT5DC2, NUCKS1, NUDCD2, NUDT17, NUFIP2, NUP133, NUP54, NUP62, NUP93, NXF3, OASL, ODR4, OGFRL1, OLIG3, OPLAH,
OR52A5, ORMDL1, ORMDL2, OSBPL1A, OSBPL6, OSGEPL1, OSGIN2, OTUB1, OTUB2, P2RY13, PABIR1, PABPC1, PABPN1, PAFAH1B2, PAG1, PARD3, PARP1, PARP4, PATJ, PCDHB11, PCF11, PCNT, PCNX4, PDE3A, PDE6B,
PDHX, PDLIM5, PDPK1, PEA15, PEG10, PERP, PEX5L, PGAP1, PGBD1, PGGT1B, PGP, PHF21A, PHIP, PHKG2, PHLDA1, PHLDA3, PI4KB, PIAS2, PID1, PIGM, PKP4, PLAAT3, PLEK, PLEKHN1, PLIN2,
PLK2, PLP2, PMEPA1, PMFBP1, PMVK, PNO1, PNPO, POF1B, POGK, POLA2, POLK, POLR1F, POLR2J2, POLR3C, POLR3G, POMC, POMP, PON3, POP5, POTEF, POU3F1, POU3F2, POU3F3, POU4F1, PPFIA2,
PPFIBP2, PPIF, PPIG, PPP1CC, PPP1R1C, PPP2R2B, PPP2R3A, PPP2R5E, PPP4R4, PRDM1, PRDX5, PRELID1, PRICKLE3, PRKCB, PRKCD, PRMT1, PROK2, PRPF40A, PRR27, PRSS21, PRUNE1, PRXL2A, PRXL2C, PSAT1, PSMD1,
PSMD11, PSMD14, PSMD2, PSME1, PSME2, PSME3, PSPC1, PSTPIP1, PTCD2, PTCH1, PTGR3, PTP4A1, PTP4A2, PTPMT1, PTPN14, PTPN18, PTPRC, PTPRD, PTPRM, PWP2, PYROXD1, QKI, QRSL1, QSOX1, QTMAN,
RAB2A, RAB31, RAB34, RAB4A, RAB8A, RABGAP1L, RABIF, RAD51C, RAI14, RAP1A, RAP2C, RAPGEF5, RASSF10, RAVER2, RB1, RBBP5, RBIS, RBM27, RBM8A, RC3H1, RCAN1, RDH10, RDX, REC8, RECQL5,
REEP5, RER1, RETREG1, RFFL, RFT1, RGS4, RHOB, RHOU, RIOK2, RMI1, RNASE1, RNF115, RNF14, RNF157, RNF213, RNF6, RORA, RORB, RPF1, RPL12, RPL13A, RPL18A, RPL21, RPL23, RPL36AL,
RPL38, RPL7, RPP25, RPS10-NUDT3, RPS11, RPS14, RPS19BP1, RPS20, RPS23, RPS26, RPS27A, RRAD, RRAGC, RRP15, RRP1B, RSKR, RTCA, RTRAF, RUNX1, RWDD2B, RXYLT1, S1PR1, S1PR5, SAMD11, SANBR,
SAP18, SAP30L, SATB2, SAYSD1, SBNO1, SCAF1, SCAMP2, SCAMP3, SCARB1, SCCPDH, SCD5, SDAD1, SDC1, SDC2, SDF2, SELENOP, SEPSECS, SEPTIN10, SEPTIN11, SEPTIN5, SERPINB1, SERPINB9, SESTD1, SETBP1, SETD6,
SF3B1, SF3B2, SFT2D2, SGCB, SGO2, SH2D1A, SH2D2A, SH3BGRL2, SH3BP2, SH3RF2, SH3TC1, SHB, SHCBP1, SHOX2, SIRT7, SIX3, SKIC2, SKIL, SLC12A2, SLC13A2, SLC16A3, SLC18A2, SLC19A1, SLC25A2, SLC25A21,
SLC25A23, SLC25A24, SLC25A3, SLC25A37, SLC25A4, SLC25A46, SLC25A6, SLC26A7, SLC28A3, SLC2A1, SLC2A10, SLC2A13, SLC38A10, SLC39A6, SLC41A1, SLC41A2, SLC6A4, SLC7A10, SLC9A7, SLIRP, SLTM, SMAD1, SMARCA4, SMARCE1, SMG5,
SMIM14, SMIM15, SMIM42, SNAP47, SNAPIN, SNF8, SNRNP25, SNRPE, SNRPG, SNX11, SNX19, SNX2, SNX27, SNX33, SNX9, SOCS2, SOCS4, SOCS6, SON, SORBS3, SORT1, SP3, SPACA3, SPARCL1, SPART,
SPATA13, SPATA16, SPATA3, SPATS2L, SPPL2A, SPRTN, SPRYD7, SRD5A3, SRGAP2C, SRP68, SRP72, SRRM2, SRSF12, SSB, SSBP4, STARD3, STARD6, STAT2, STAT6, STOML2, STOX2, STT3A, STXBP1, STXBP4, SUB1,
SUGP1, SUGP2, SUGT1, SULF1, SUMO2, SUPT20HL1, SUSD6, SUZ12, SYCP3, SYNE3, SYT1, SYT12, SYT13, TACC1, TAF13, TANC2, TANK, TARS1, TBKBP1, TBL1X, TBXAS1, TCERG1, TCF7L2, TCOF1, TDP2,
TEAD1, TENM1, TENM2, TENT5A, TEPSIN, TEX13D, TFAP2A, THAP10, THEMIS, TIGD2, TIMM10, TIMM17A, TIMM21, TIMM29, TIMM8A, TIPRL, TJP2, TLN1, TLX2, TM7SF2, TM7SF3, TMCO1, TMEM121, TMEM163, TMEM165,
TMEM167A, TMEM178B, TMEM183A, TMEM184A, TMEM185B, TMEM218, TMEM74, TMEM98, TMPRSS2, TMSB4Y, TMTC4, TMX1, TMX3, TNFRSF25, TNFRSF8, TNIK, TNIP2, TNPO1, TNPO3, TOB1, TOM1L1, TOMM20, TOMM22, TOMM5, TOMM7,
TOR1A, TOX2, TP53BP2, TP73, TPD52, TPM3, TPMT, TRA2B, TREH, TRERF1, TRIM38, TRIM61, TRIO, TRMT112, TRMT1L, TRMT2A, TRPS1, TSEN15, TSHZ3, TSPY10, TSPY8, TTC1, TTC12, TTC13, TUBA1C,
TUBA3C, TUBB, TUBB2A, TUBB2B, TUBB6, TUBG1, TXLNA, TXNL1, TXNL4A, U2AF1, UAP1, UBA52, UBAP2L, UBE2A, UBE2D3, UBE2L3, UBE2Q1, UBE2V1, UBE2Z, UBLCP1, UBTF, UBXN10, UCHL5, UCK2, UFC1,
UNC13B, UNC5B, UNKL, UPF1, UPP1, UQCRB, UQCRC2, URB1, URB2, USP13, USP21, USP36, USP46, USP9Y, UTP11, UTP15, UTP20, UTP25, UTY, VAMP4, VANGL1, VASH2, VASN, VCF1, VCP,
VPS25, VPS4B, VPS72, VWA1, WDR1, WDR77, WIPF2, WNT4, WSB1, WWC3, XPO1, XPR1, YARS2, YWHAQ, YWHAZ, ZBED1, ZBTB2, ZBTB24, ZBTB37, ZBTB38, ZBTB5, ZC3H11A, ZC3H12C, ZC3H13, ZCCHC8,
ZEB2, ZFAND5, ZFAT, ZFY, ZIC2, ZNF124, ZNF207, ZNF24, ZNF281, ZNF462, ZNF496, ZNF512B, ZNF516, ZNF521, ZNF600, ZNF672, ZNF704, ZNF740, ZNF827, ZNF830, ZNFX1

Down-regulated or lower (335):
DHTKD1, HEG1, PIN4, RHPN1, XXYLT1, JAKMIP3, BRD3, MMAB, PLA2G12A, USP53, TARP, FURIN, CYB5A, ATP10A, ACOT9, CXXC5, SUPT3H, RAB44, FMC1-LUC7L2, AAGAB, PCLAF, NUDT5, ETHE1, ZFPL1, CDH23,
B4GALT5, HMGN3, LLGL1, HACD1, ATP8A2, ACCS, PLCG1, DEPP1, HS3ST3A1, PLSCR3, NTNG2, SLC25A36, NUDT4, PPP1R8, TXNIP, MIOX, SBK1, ATIC, NCR3, EXPH5, SLC25A23, MICU3, KRT86, ERFE, TIMM22,
UBE2H, AHDC1, GOLGA8M, TNFSF10, NDE1, ENTPD1, KDM4B, GNPDA1, IKZF2, WEE1, NPTX1, PEAK1, MRPS26, KRT81, ABCA12, ST3GAL1, SLFN12, BUB3, HUNK, PGM2L1, ANKRD28, RTF1, CD3D, VPS35L, CAMSAP1,
TMEM120B, FGD5, ITM2A, SLC2A3, JMY, MYO1E, RASSF2, RTN2, NEK6, MVK, SAE1, TMC6, TCF7, QPRT, FYTTD1, NHERF1, FAM222B, TBC1D30, DEGS2, NKAP, BCL2L1, NAV1, PAQR8, EPCAM, RXRA,
TMEM97, SKA2, DLEC1, CHRNA6, ARHGAP15, KIAA0930, OXNAD1, PRSS57, FN1, RNF114, ACTG2, ARMCX5, BIRC3, FXYD2, FASN, SH3BP5, RAB11FIP1, ZBTB20, SPINK2, RNF24, SEMA4D, SMIM10, ESPN, NCR2, BACH2,
KBTBD2, ARHGAP8, CIB1, CUX1, POLR1A, IRF1, SEC11A, ATP6V1G1, LTB, HM13, LMBR1, IQSEC3, KLHL5, REPS1, ICOSLG, PGK1, CACNA2D4, BCAS1, NLRP1, PAFAH1B1, HOXA13, SIRPG, ST6GALNAC5, GEMIN4, BNIP3,
JARID2, CORO1B, LYPD3, MACF1, RNASE6, PPP2R2D, C1QTNF7, ITGA1, INCENP, CGREF1, RCSD1, TCEAL4, MSX2, TOP2B, XRCC5, SLIT3, THY1, CISD1, RSU1, XCL1, SOX4, ACKR4, KCNK1, P4HA2, C6orf120,
CDC25B, IGSF9B, PTP4A3, RAP1B, MAP7, TNNI2, ACTN1, AGO2, PTGS1, SNX5, ORAI2, SPOCK2, PITPNA, ANKRD22, NAA20, LPAR6, APOL4, CD96, GNAI2, CSNK2A2, CD5, NEDD9, ULK2, WASF2, ANKRD55,
SOX2, KCNN4, ELOF1, TBL1XR1, CD44, PWWP2B, SFTPA2, DENND1C, C15orf61, GLOD4, UQCC5, FOXP1, CD86, TMEM225B, ZFP28, SIM1, SCML1, FLNB, IL2RG, NPPC, STX3, NPM2, AMPD3, EEIG1, FYN,
GXYLT2, ESYT2, GRK3, ENO1, KIAA1958, STS, RBPJ, PANK2, GBP5, SLAMF1, MRC2, CCNYL1, APOBEC3F, FGD4, KIR2DL5B, ERLN, SNRPB2, ZNF395, BLM, CELF2, RFTN1, ACYP2, NDUFB8, TMX4, INA,
KIR2DS2, TBC1D20, JAML, LAIR2, WTAP, RPAIN, SELPLG, GATA3, RETREG2, PHF19, TFDP2, FLNC, ITGA6, CDKN1C, FAM174B, VAPB, MGST2, SSBP3, CCND3, PRKAR1A, CD6, NDUFAF6, SMAGP, MMP1, PROSER2,
YWHAE, NINJ2, MAPK7, MUSK, UBASH3A, CDHR1, KLF6, UBASH3B, ARHGEF3, FBL, HCST, SLFN5, HPCAL1, TPCN2, MBOAT2, PLAC8, DHX40, MGA, RLN1, SLC35F3, DSTN, PSMF1, SAPCD2, NCBP2AS2, STMN1,
S100A4, ANKFY1, LAIR1, RHOH, FDFT1, ARID3A, CLEC12A, TNFSF8, PHLDA2, ABCA4, PLA2G4A, TFEC, NUCB2, GHRL, IL32, CD52, MS4A1, MARCKS, AEBP1, L1CAM, VIPR1, CLEC1B, CORO2A, TTC9, IL16,
RPL37A, ARRB1, EEF1A2, NXPH3, LEF1, GSAP, NEXN, ARHGEF35, GAS7, REG4

Study: GSE188570, GSE188571
